Organism: Rattus norvegicus
Source: Enrichr library DrugMatrix
Set type: genes differentially expressed in rat or human cells and tissues after a compound
Resource: https://ntp.niehs.nih.gov/drugmatrix/

Up-regulated or higher (315):
Pfdn5, Dph3, Hao2, Lamp1, Ltap1, Haao, Selenbp1, Mgst1, Capn15, Slc22a18, Tgoln2, Diaph1, Gss, Asic3, Retsat, Jtb, Ggh, Kcna2, Fbxw5, Rpl35a, Pdcd2, Sephs2, Rtcb, Rab17, Man2c1,
Csde1, Cope, Bpnt1, Acly, Slc25a10, Tgm2, Mpst, Akr7a3, Med1, Slc15a1, Mpdu1, Smad5, Mfn1, Derl1, Atp1b1, Ppfia4, Ibsp, Acads, Itpa, Timm8a1, Tmem252, Cib1, Psmd4, Atp5mf, Slc19a1,
Rpl32, Clpx, Acsl3, Ankrd13c, Rps20, Atp5f1a, Echdc2, Gstt3, Gchfr, Usp2, Echs1, Ndufa10l1, Rab24, Slc29a3, Atp6v1f, Adora3, Psmb3, Atp5mc1, Rhcg, Pop5, Ethe1, Glyatl2, Grhpr, Tfg, Umod,
Src, Cisd2, Pi4ka, Khk, Tmem14c, Ndufa3, Psmc2, Gsta2, Rps6, Rbp1, Abcb6, Ctsh, Guk1, Txnip, Pabir1, Csrp1, Gpx3, Ccng1, Araf, Defb1, Gstp1, Eif4a1, Timm13, Sod2, Popdc2,
Ppp4r3a, Homer2, Nit1, Washc3, Mrps5, Odc1, Mrps12, Rps15, Ube2b, Tmem205, Klf9, Ephx2, Mrpl28, As3mt, Map2k5, Acaa2, Dapk1, Uqcrh, Aadat, Hsd17b10, Tmem147, Chd1l, Npc2, Nat8f3, Tmem39b,
Acp2, Tagln2, Sar1b, Igfbp3, Eef2, RT1-DMb, Dync1i2, Calml4, Ftcd, Kmt2b, Ehhadh, Vps25, G0s2, Mgat4b, Pts, Atp6v0b, Aldh3a2, Hadhb, Elovl1, Tsku, Gda, Eef1b2, Bsg, Wbp1l, Psme1,
Rnasek, Ndrg1, Etfb, Gucy1b2, Etnk1, Rnaset2, Selenoh, Add3, Psme4, Pex11a, Ctsl, Gabarap, Tnf, Klc1, Atp5mc2, Fkbp5, Ncbp1, Cisd3, Immt, Bach1, Slc6a18, Atp6v0e2, Gstm1, Gsta3, Bdh2, Eif3h,
Eif5, Mcrip2, Pecr, Shmt2, Asgr2, Nptxr, Rpl29, Mag, Prss8, Mrpl15, Ndufb7, Ldhd, Nr1h3, Dab2ip, Glb1, Nme2, Pah, Psmb7, Hspa5, Pcsk7, Inhbe, Cryz, Adh1c, Sparc, Kcnt1,
Acadl, Cwc27, Atp5f1c, Slc4a4, Mtdh, Gramd1b, Tprg1l, Amfr, Gnmt, Tmem223, Fhl1, Klk1b3, Mrps7, Emc3, Cpt1a, Msrb1, Hadh, Tst, Dcn, Dus1l, Snx5, Pcmtd2, Churc1, Chst10, Psma5,
Ndufv2, Gldc, Psmb4, Sptbn1, Slc25a25, Rbis, Rbbp7, Eps8, Park7, Col6a3, Slc22a12, Mgp, Clta, Prelid1, Wdfy1, Pck1, Decr1, Atp6v1a, Cldn3, Acaa1b, Ephx1, Uqcrc2, Tacr1, Sert1, Pitpnb,
Foxa3, Abhd14a, Hmga2, Id2, Ddx27, Tmed10, Adra1b, Kiaa1191, Slco1a8, Mgat3, Wdr1, Baat, Rps11, Pmpca, Cstb, Faap24, Ppcs, Fcgrt, Pgap6, Pxmp4, Sult1a1, Stat3, Pklr, Dusp7, Glod5,
Psat1, Ghdc, Ivd, Folr1, LOC690109, Slc7a7, Pcca, Fahd2a, Kat14, Fbxo9, Son, C1qc, Rpsa, Ppa1, Urod, Vps51, Tmem134, Ssr2, Hacl1, Tbce, Ppp2cb, Aifm1, Txn1, Slc37a4, Egf,
Gamt, Adhfe1, Jagn1, LOC120101643, Glrx3, Eci3, Brk1, Stard10, Gclc, Bckdhb, Dyrk2, Ren, Eif2s1, Cdv3l1

Down-regulated or lower (285):
Spp2, Rpl10a, Osbpl9, C20h6orf136, Prdx1, Dstn, Tspan12, Ppp1cb, Septin4, Enpep, Atp1b3, S100a16, Pcolce, Rps19, Atp5f1d, Cltc, Anxa5, Fth1, Hspa8, Mrpl17, Plod2, Cyp2e1, Akr1a1, L1cam, Pyroxd2,
Hip1, Pnrc1, Ppp2ca, Rdh10, Nr2f2, Ccdc47, Ankmy2, Degs1, Uap1l1, Pcbp1, Marcks, Scamp2, Hsbp1, Vdac2, Ppp1r1a, Lrp2, Nudt4, Pth2r, Slc4a11, Adi1, Ccni, Kank1, Ndufb10, Cd63, Pccb,
Fxyd2, Kdelr2, Epcam, Cotl1, Cox19, Palm2akap2, Adam15, Tle2, Dpagt1, Btbd1, Slc38a2, Tff3, Arl2bp, Ndufb11, Tacstd2, Pdia3, Calm3, Cltrn, Nedd4, Poc1a, Gpha2, Tmem204, Snx3, Prkg2, Pdk2,
Wsb2, Rock2, Atp5pb, Ctnnal1, Dcxr, Cbx6, Capn6, Shb, Cdh1, Sec11c, Slc31a2, Rnf10, Cxcl12, Suclg1, Mpc1, Cryab, Srsf5, Tmem176a, Ctbp1, Tyrobp, Hebp1, Apoe, Nupr1, Anp32a, Gc,
Fbxw11, Armc10, Nlgn2, Alkbh3, Snw1, RGD1564906, Lsm14a, Pttg1ip, Lgalsl, Selenop, Crtap, Dao, Rpl6, Mccc1, Ptger3, Abhd14b, Pole4, Manba, Ldha, Prodh2, Hcfc1r1, Gprc5c, Cela1, Tcp1, Wbp2,
Capg, Esd, Cbx5, Rps3a, Atp6v1c1, Dock8, Agrn, RT1-Da, Neurod1, Spp1, Anpep, Hbs1l, Gyg1, Xylt1, Ldhb, Rpl10, Ankib1, Tubb5, Tceal9, Gatm, Nap1l4, Eif4g2, Akr1b1, Ltbp4, Atrnl1,
Uty, Plau, Msmo1, Calm2, Clcnka, Arf4, Mpnd, Cycs, Rap1gap, Dynll1, Thada, Sdcbp, Sf3b2, Stmn1, Osgin1, Tsc22d1, Itm2c, Tns1, Rraga, C5h1orf210, Cox7b, LOC103690178, Apoo, Canx, Myh9,
Serp1, Kcna5, Adprs, Glyr1, Agpat2, Plac8, Acta2, Isyna1, Slc3a1, Map4k3, Zfp36, Sostdc1, Pcsk6, Mtarc2, Polr2f, Pdgfa, Acadvl, Tpt1, Aldh6a1, Nlrp6, Btg2, Serping1, Ddc, Cisd1, Klhdc8a,
H1f0, St3gal6, Acadm, Lamtor1, Cdc42, Pgm2, Bag1, Nek7, Atp6ap2, Bri3, Anp32e, S100a4, Zfp36l1, Wls, Rpl39, Psma1, Taldo1, Mecom, Cxxc5, Hprt1, Comt, Micos10, Man1c1, Rab29, Wfdc2,
C13h1orf116, Glmp, Chd8, Maf, Clic2, Idh3g, Sars1, Lhpp, Rnf5, Ppm1b, Vps29, Slc7a12, Sgta, Col4a1, Kgd4, Kalrn, Rere, Bkgd, Dhtkd1, Igfbp5, Actn3, Hmgn3, Rfk, Ivns1abp, Kmo,
Mal2, Pmvk, Hk1, Tbca, Ybx1, Mdh1, Ppp1r1b, Cyp51, Flna, Fahd1, Krt7, Tardbp, Rpl23, Map2k1, Myadm, Cd74, Cnn3, Rnpep, Mif, Tubb4b, Pgam1, Gars1, Slc6a12, Coa5, Acy1,
Hnmt, Tpm4, Rack1, Minpp1, Dcakd, Rtl8a, S100a13, S100a1, Calb1, Bok

Gene set: Indinavir-1000 mg/kg in CMC-Rat-Kidney-5d
